# ZMAT3

Organism: Homo sapiens
Source: Harmonizome dataset LINCS L1000 CMAP CRISPR Knockout Consensus Signatures
Set type: gene perturbation
Association: gene-gene associations by differential expression of gene A following perturbation of gene B
Measurement: gene expression by L1000 assay

zinc finger, matrin-type 3. This gene encodes a protein containing three zinc finger domains and a nuclear localization signal. The mRNA and the protein of this gene are upregulated by wildtype p53 and overexpression of this gene inhibits tumor cell growth, suggesting that this gene may have a role in the p53-dependent growth regulatory pathway. Alternative splicing of this gene results in two transcript variants encoding two isoforms differing in only one amino acid. [provided by RefSeq, Jul 2008] (NCBI Entrez Gene Database, 64393)

Increased expression (250):
NEFH, GLOD4, MDK, BST2, GAS1, IFI6, MSLN, CYP4B1, EIF5A, RPS4Y1, IL1R1, MT1X, SRPX, MT1HL1, ALCAM, EFNB2, PDGFRL, MT1H, LGALS3BP, DPYD, CYP1B1, CTSD, PHLDA1, FERMT2, MT1E,
MT2A, ADIRF, SCG5, SSPN, LGR5, CFD, KIF1A, VAV3, PLEKHB1, SFRP4, CLGN, MX2, G3BP1, SYNGR3, SCUBE2, MEIS2, ERAP1, TNFAIP6, NID2, VTCN1, DCN, SERINC5, PER2, SOAT1, GAS2,
BBX, GLUD1, MT1G, CDKN1B, ARHGAP6, OGN, CFB, CFI, SMAD2, DLG5, MUC16, PIR, AFF1, BCAT1, NUP85, SPAG16, DMD, PDGFC, PUF60, SGCE, IGF2BP3, TNFRSF10B, MATN2, TSPAN8, SCGB2A1,
P4HA1, MX1, SCN3A, PTK2B, COL11A1, DDX11, DPEP1, SMS, DOK5, LRRC17, KCTD12, C7, OLR1, CRELD2, ALOX5, COL10A1, ADAM9, IFIT5, SRPX2, ISLR, DHRS2, RUNX1, SLIT2, HSPA1A, IGF1R,
CEPT1, TWIST1, KLF10, TIMP4, COL1A2, TNFSF13B, SMARCC1, VPS35, WWTR1, BRCA1, IGFBP1, ZBTB16, IRS1, ARID4A, CCL20, GPX2, STAU1, MT1F, PPFIBP1, RNASE1, EGFL6, GREB1, C14orf132, LITAF, NRIP3,
AP2B1, ENC1, TMT1A, APOC2, BCHE, EGR3, PNMA8A, F3, HOXB2, ADO, SLC43A3, ZNF217, EGR1, SELE, COL6A3, NFAT5, CASP2, DDX42, EDNRA, KIF3A, MAFB, UGDH, LCN2, CDH2, SHCBP1,
COL14A1, IFI44, HERC5, TGFBR3, S100A6, FAM107A, CFH, YTHDF1, HEATR1, CREBBP, ALOX15B, HTRA1, PXDN, ARHGEF7, ELF1, PDGFRA, EIF1AY, NBR1, SLC75A1, ICAM2, ISG15, LAMP1, RGS4, CXCL3, ECM2,
STIL, ACBD3, CHRDL1, PRRC2C, PRSS21, ROBO1, TEAD1, ESR1, SPOCK1, TFPI, CTBS, MBD1, MT1M, SDF2L1, BHLHE41, EMP2, TIMM22, PFAS, IFIT1, C5orf15, NUP93, NFIB, RGL1, NXF3, HSPA9,
SUCO, THBS1, AQP9, AQP1, C2CD5, PTN, MAP1B, USP7, CRISPLD2, RTN3, ETV5, SAR1A, RPS27L, ABCC4, DEFB1, SOBP, MAP9, MAGED2, NOTCH2, HMGCS1, QPRT, CCNH, FCGR2B, VCAM1, GAD1,
SEC24A, FADS1, TMPRSS4, FCGR2A, TMX4, KBTBD2, CSGALNACT1, KRT23, HOXB6, FAM111A, ADAR, CCNB2, DPT, ARHGAP32, LYPD1, ZCCHC24, PLLP, COL3A1, IFI27, PDPK1, KDM5A, FGFR3, INSIG1, G0S2, COL16A1

Decreased expression (250):
MAP7, CA2, KRT6A, ZDHHC6, CXCL9, SPRR1B, PRDX2, S100A2, S100A7, RHOB, SPRR1A, CXCL13, ASPH, IL32, LTF, IRF8, PERP, KRT6B, SFRP1, RGCC, SORBS2, KRT16, LYZ, FHL1, LGALS2,
ADM, BLNK, PTK2, CD200, PLIN2, CCL19, CXCL14, S100A10, GSTA1, TPM4, EZR, ANO10, POLG2, ACTA1, SGK1, KRT19, HPGD, COG2, HEBP2, TSPAN12, SPRR2B, SNCA, S100A8, PLA2G2A, GSTA4,
DSG3, CITED2, GNAS, ACAT2, CA12, PI3, BCL11A, DSTN, TTN, PAM, AKR1B10, ABLIM1, DUSP5, NT5DC2, TPD52L1, ENPP2, YBX3, RFC2, KRT17, NELL2, TCL1A, TGM2, CAPNS1, CLCA4, IRF6,
STON1, GZMK, CLTB, KRT7, CD2, GOT1, SPINK4, SLC4A1, KRT18, PTPRM, SCD5, TMPRSS11E, CHST2, CXCL10, GALNT3, S100A9, SPRR3, RHCG, IMPA2, RIOK3, SIAH2, RASGRP1, HSPG2, HMGCS2, ADAMDEC1,
RNF130, AQP3, ACSL5, SLCO4A1, MYCL, PEA15, DACH1, MAP3K5, ACTN1, SGPP1, UBE2S, CLCA1, TCF4, LCK, ITGA6, RETREG1, SIRT3, KRT20, CLCA2, HOOK2, AKR1C3, TGFBR2, RAD23B, RTL8C, SMPDL3A,
TGFA, MTA1, PON3, NMD3, ITM2C, SLC2A5, BANK1, PHACTR2, MMP12, P3H2, LGALS4, ARPC3, RND3, TNNC2, KLF6, MRPS2, SLC6A8, MXI1, OSBPL10, LY6D, PLEKHA1, PRELID3B, GLRX3, PDZK1IP1, CD34,
ARPC1A, NUSAP1, PGD, RAB32, DLG1, EIF2S2, CCNA2, SH3BGRL3, XIC, CD8A, LYPD3, HACD1, HSPB7, SDC2, KRT13, C1S, MMP9, DNAJB6, SERPINB4, LRBA, DSP, RAB23, COXFA4L2, NAGK, ELL2,
SHTN1, TRH, SPINK5, H1-2, PLVAP, RSL24D1, KRT1, MALL, CHKB, IRAG2, ALAS2, ABLIM3, CORO1B, RHOA, SNRPB, QPCT, RPL14, KPNA4, CD48, LPXN, GBP2, ATP11B, RHOH, RFTN1, HLA-B,
H2AC6, GRWD1, ACTN2, CEP68, CRK, BAG1, MYL1, CCR7, CPA3, LAD1, ARPP21, SLN, CLDND1, SOWAHC, HRAS, CDC37, SEL1L3, CHP1, FABP5, DCK, HLA-C, CHGB, CNBP, RAI14, MICALL1,
TNNC1, ALDH3A2, IGFBP4, IL2RB, TGFB1, RGS13, GYPC, CRNN, COL4A2, GPR18, TMEM158, MBOAT7, ACTC1, CEACAM1, CNN2, IL10RA, MYOT, FAM30A, SLC27A2, NNT, HSPB6, PLS3, LILRA4, IDH3A, MAPKAPK2

Link: https://ncbi.nlm.nih.gov/gene/64393
